Organism: Homo sapiens
Source: Harmonizome dataset LINCS L1000 CMAP Signatures of Differentially Expressed Genes for Small Molecules
Set type: small molecule perturbation
Association: gene-small molecule associations by differential expression of gene following small molecule perturbation
Measurement: gene expression by L1000 assay

Increased expression (97):
MAFF MUC5B NUPR1 HERPUD1 ZFP36 SLC3A2 IFRD1 ITPR2 CYP51A1 DDX42 EPHA3 TXNIP C5AR1 VEGFA NR4A3 EGR3 ICAM1 CA12 ADM SLC30A1 DDX3Y SNHG32 FOXO3 DEPP1 RGS2
DDIT3 1060P11.3 HES1 ID2 STC2 ZNF586 HMGCS1 BTG1 NIBAN1 GADD45B HMOX1 KLF6 SLC2A3 P2RX4 ARID5B YARS1 MAP1B HMGCR EGR2 SLC2A6 ATF4 FOSL1 TFF3 MDK DDIT4
AARS1 TREM1 RNMT ASNS GSE1 MYO10 LDLR DUSP1 ATF3 RELB MED13 MNT TNFAIP3 JUN SLC7A1 TSKU NFKBIA CEBPG TRIB3 FOSB SLC7A11 ME1 BCAT1 PHLDA2 JUND
MBNL2 BHLHE40 MTHFD2 INHBE TLK2 PDLIM5 KLF10 CELF2 NEDD9 CCNB1IP1 BCL3 PTX3 GEM OXTR NFIL3 PPP1R15A IRS2 MYC DHRS3 CHMP4A CYP1B1 EGR1

Decreased expression (45):
- ACTN1 (actinin alpha 1)
- ADD3 (adducin 3)
- ADH1B (alcohol dehydrogenase 1B (class I), beta polypeptide)
- ADIRF (adipogenesis regulatory factor)
- ANXA6 (annexin A6)
- B3GNT1
- CALD1 (caldesmon 1)
- CCNB1 (cyclin B1)
- CDC25A (cell division cycle 25A)
- COPS7A (COP9 signalosome subunit 7A)
- CRYZ (crystallin zeta)
- CSE1L (chromosome segregation 1 like)
- CSRP1 (cysteine and glycine rich protein 1)
- CYP4B1 (cytochrome P450 family 4 subfamily B member 1)
- DNAJB1 (DnaJ heat shock protein family (Hsp40) member B1)
- EMP2 (epithelial membrane protein 2)
- FHL1 (four and a half LIM domains 1)
- GINS1 (GINS complex subunit 1)
- GJA1 (gap junction protein alpha 1)
- IGHM (immunoglobulin heavy constant mu)
- IGL (immunoglobulin lambda locus)
- JCHAIN (joining chain of multimeric IgA and IgM)
- KRT13 (keratin 13)
- KRT19 (keratin 19)
- MCAM (melanoma cell adhesion molecule)
- MXRA7 (matrix remodeling associated 7)
- NNMT (nicotinamide N-methyltransferase)
- NUP107 (nucleoporin 107)
- NUP85 (nucleoporin 85)
- OLFM4 (olfactomedin 4)
- PPFIBP1 (PPFIB scaffold protein 1)
- PPP1R3C (protein phosphatase 1 regulatory subunit 3C)
- PXDN (peroxidasin)
- RIDA (reactive intermediate imine deaminase A)
- RRM2 (ribonucleotide reductase regulatory subunit M2)
- SERPINI1 (serpin family I member 1)
- SKP2 (S-phase kinase associated protein 2)
- SLC1A1 (solute carrier family 1 member 1)
- SPOCK1 (SPARC (osteonectin), cwcv and kazal like domains proteoglycan 1)
- SRSF7 (serine and arginine rich splicing factor 7)
- STEAP1 (STEAP family member 1)
- TBC1D16 (TBC1 domain family member 16)
- TPM1 (tropomyosin 1)
- TPM4 (tropomyosin 4)
- VCAM1 (vascular cell adhesion molecule 1)

Set: BRD-K80786583_-666_HEPG2_6.0_h_10.0_um
